Experiment: NFXL1 KD HUMAN GSE23674 CREEDSID GENE 2439 DOWN
Species: Homo sapiens
Database: ChEA3 benchmark signatures
Content: genes that go down after a single transcription factor is knocked out, knocked down or overexpressed (GEO study)

Genes (327):
AARS1, AASDHPPT, ABHD10, ADIPOR1, ADIRF, ADNP, AHCY, AKR7A2, ALCAM, ANP32A, ANP32E, APEX1, APH1A, APRT, ARF3, ARF5, ARFIP2, ARHGAP12, ASNS, ATF4, ATP5F1D, ATP5F1E, ATP5IF1, ATP5MC1, ATP5PD,
ATP6V1E1, ATRAID, AURKB, BCL7C, BEX3, BHLHE40, BLOC1S5, BOLA2B, CALM3, CANX, CARS1, CBX1, CBX3, CBX6, CDC20, CDC25B, CDCA4, CDK2AP1, CDK4, CEBPB, CEP55, CETN3, CHMP1A, CHORDC1, CIRBP,
CKS1B, CKS2, CLDN7, CNN2, CNOT7, COA3, COMMD4, COTL1, COX5B, COX8A, CPOX, CRABP2, CSNK2B, CST6, CSTF3, CTBP1, CTDNEP1, CTNNB1, CUEDC2, CUTA, CYC1, CYCS, DARS1, DAZAP1, DAZAP2,
DCAF6, DCXR, DDIT4, DDR1, DEK, DHRS2, DKK1, DNAAF5, DPYSL2, DUT, EIF1, EIF2AK1, EIF4A2, EIF4G1, EMG1, EPCAM, ERP29, ESRP1, FABP5, FAM53C, FAM89B, FBXO5, FIBP, FOSL1, FTH1,
FTH1P5, FXN, GABARAP, GARS1, GDF15, GINS2, GNAS, GNB2, GPX1, GPX4, GRPEL1, GTF2E2, H1-0, H1-10, H2AX, H3P6, H4C3, HDGF, HLA-A, HMG20A, HMGA1, HMGB2, HMGB3, HMGN1, HMGN2,
HNRNPA0, HNRNPA2B1, HNRNPR, HSPA1B, HSPA9, HSPB1, HSPE1, HYPK, ID1, ID3, ILKAP, IMP3, IMPDH2, INTS8, IRAK1, ITGAE, JOSD1, JTB, JUND, KDELR1, KIF18B, KLF10, KLHDC3, KPNB1, KRT10,
LAPTM4B, LSM4, LY6E, LYRM4, MAGEF1, MALL, MAP2K1, MARCKSL1, MCM4, MCM7, MEA1, MELK, METRN, MIF, MIR1244-3, MLF2, MORF4, MORF4L1, MRPL11, MRPL12, MRPL17, MRPL24, MRPL49, MRPS27, MRPS35,
MSX1, MT1E, MT1F, MT1G, MT1H, MT1HL1, MT1X, MT2A, MTA1, MTHFD1, MYBL2, MZT2A, NAA50, NDUFA3, NDUFB1, NDUFB5, NDUFC1, NDUFS8, NDUFV2, NELFE, NME1, NPIPA1, NQO1, NUP37, PA2G4,
PCBD1, PDHX, PES1, PFN1, PHLDA1, PIGP, PIMREG, PKD1P1, PKM, PLOD1, PLS1, PNRC2, POLR2E, POLR2F, POLR2G, POMP, PPA2, PRDX2, PRDX4, PRKAR1A, PRMT5, PRR13, PTGES2, PTMA, PTMAP5,
PYCR1, RAB13, RAB1B, RAD23A, RBBP4, RBM10, RBM3, RBM39, REPIN1, RGS2, RMI1, RNASEH2A, RNF187, RNF4, RNPEP, RPA2, RPA3, RPL13, RPL14, RPL29, RPL32, RPLP0, RPLP1, RPN1, RPS16,
RPS27, RPS8, RRM2, RUVBL1, S100A14, S100A4, S100A6, SAC3D1, SAT1, SEPHS2, SEPTIN9, SERF2, SINHCAF, SLC1A5, SLC25A11, SLC25A5, SLC25A6, SLC29A1, SLC38A2, SLC3A2, SLC50A1, SLC7A5, SMARCE1, SORD, SOX12,
SPCS1, SPTLC1, SRM, SRP9, SRSF2, SSR4, STOML2, STT3A, STUB1, TAF10, TBCB, TGIF1, THAP9-AS1, TIMM13, TIMM8B, TK1, TMED2, TMEM123, TMEM14A, TMEM258, TNFRSF12A, TOP1, TPI1, TRAF4, TRIB3,
TRIM28, TRMT5, TSEN34, TSPAN14, TSPAN3, TTC19, TYMS, UBB, UBE2E3, UBE2V1, UBP1, UBXN2B, UNG, UQCRB, UQCRQ, UXT, VPS4A, WDR82, WSB2, XPO1, XPOT, YARS1, YRDC, YTHDF3, YWHAB,
YWHAZ, ZNF580
